Organism: Homo sapiens
Source: Enrichr library LINCS L1000 Chem Pert
Set type: genes differentially expressed after treatment with a drug or compound
Resource: https://clue.io/

Up-regulated or higher (102):
- AAMDC (adipogenesis associated Mth938 domain containing)
- ADAM17 (ADAM metallopeptidase domain 17)
- ADCY9 (adenylate cyclase 9)
- ADRA1A (adrenoceptor alpha 1A)
- AFF1 (ALF transcription elongation factor 1)
- AHCYL2 (adenosylhomocysteinase like 2)
- AKAP13 (A-kinase anchoring protein 13)
- ALMS1 (ALMS1 centrosome and basal body associated protein)
- APOA1 (apolipoprotein A1)
- ASB4 (ankyrin repeat and SOCS box containing 4)
- ATP6V0A1 (ATPase H+ transporting V0 subunit a1)
- ATP6V0C (ATPase H+ transporting V0 subunit c)
- ATP6V0E1 (ATPase H+ transporting V0 subunit e1)
- ATRX (ATRX chromatin remodeler)
- BCKDHB (branched chain keto acid dehydrogenase E1 subunit beta)
- BTF3P11 (basic transcription factor 3 pseudogene 11)
- C6orf62 (chromosome 6 open reading frame 62)
- CAPG (capping actin protein, gelsolin like)
- CCDC7 (coiled-coil domain containing 7)
- CCND1 (cyclin D1)
- CCND2 (cyclin D2)
- CDK19 (cyclin dependent kinase 19)
- CDKL3 (cyclin dependent kinase like 3)
- CNOT8 (CCR4-NOT transcription complex subunit 8)
- COLQ (collagen like tail subunit of asymmetric acetylcholinesterase)
- COPZ1 (coat protein complex I subunit zeta 1)
- DNAJA2 (DnaJ heat shock protein family (Hsp40) member A2)
- DPT (dermatopontin)
- EID1 (EP300 interacting inhibitor of differentiation 1)
- ENDOU (endonuclease, poly(U) specific)
- GP2 (glycoprotein 2)
- GUF1 (GTP binding elongation factor GUF1)
- HIC2 (HIC ZBTB transcriptional repressor 2)
- IFI44L (interferon induced protein 44 like)
- IFT81 (intraflagellar transport 81)
- IGFALS (insulin like growth factor binding protein acid labile subunit)
- IGHM (immunoglobulin heavy constant mu)
- IGSF3 (immunoglobulin superfamily member 3)
- IL16 (interleukin 16)
- IL1R2 (interleukin 1 receptor type 2)
- IREB2 (iron responsive element binding protein 2)
- IRF1 (interferon regulatory factor 1)
- ITGA2B (integrin subunit alpha 2b)
- KCNA2 (potassium voltage-gated channel subfamily A member 2)
- LIMK2 (LIM domain kinase 2)
- LINC01565 (long independently transcribed non-coding RNA 1565)
- LRIG2 (leucine rich repeats and immunoglobulin like domains 2)
- MAPKBP1 (mitogen-activated protein kinase binding protein 1)
- MAPRE3 (microtubule associated protein RP/EB family member 3)
- MLNR (motilin receptor)
- MSX1 (msh homeobox 1)
- MVB12B (multivesicular body subunit 12B)
- MYCBP (MYC binding protein)
- NOS3 (nitric oxide synthase 3)
- NPEPL1 (aminopeptidase like 1)
- NR0B1 (nuclear receptor subfamily 0 group B member 1)
- NR0B2 (nuclear receptor subfamily 0 group B member 2)
- NR3C1 (nuclear receptor subfamily 3 group C member 1)
- NR3C2 (nuclear receptor subfamily 3 group C member 2)
- NRP1 (neuropilin 1)
- OR10J1 (olfactory receptor family 10 subfamily J member 1)
- PATJ (PATJ crumbs cell polarity complex component)
- PHC1 (polyhomeotic homolog 1)
- POLR1HASP (POLR1H antisense, pseudogene)
- PPFIBP2 (PPFIB scaffold protein 2)
- PPIA (peptidylprolyl isomerase A)
- PTGES3 (prostaglandin E synthase 3)
- PTPRC (protein tyrosine phosphatase receptor type C)
- QKI (QKI, KH domain containing RNA binding)
- REEP4 (receptor accessory protein 4)
- RETREG2 (reticulophagy regulator family member 2)
- RETSAT (retinol saturase)
- RPA1 (replication protein A1)
- RREB1 (ras responsive element binding protein 1)
- SOX4 (SRY-box transcription factor 4)
- TANK (TRAF family member associated NFKB activator)
- TBC1D1 (TBC1 domain family member 1)
- TG (thyroglobulin)
- TGM1 (transglutaminase 1)
- TGM2 (transglutaminase 2)
- TM4SF1 (transmembrane 4 L six family member 1)
- TMEM62 (transmembrane protein 62)
- TPI1 (triosephosphate isomerase 1)
- WWC2 (WW and C2 domain containing 2)
- XK (X-linked Kx blood group antigen, Kell and VPS13A binding protein)
- ZNF783 (zinc finger protein 783)
- ZNF787 (zinc finger protein 787)
- ZNF79 (zinc finger protein 79)
- ZNF839 (zinc finger protein 839)
- ZNF84 (zinc finger protein 84)
- ZNF93 (zinc finger protein 93)
- ZNHIT1 (zinc finger HIT-type containing 1)
- ZNHIT2 (zinc finger HIT-type containing 2)
- ZNHIT3 (zinc finger HIT-type containing 3)
- ZNHIT6 (zinc finger HIT-type containing 6)
- ZNRF4 (zinc and ring finger 4)
- ZP2 (zona pellucida glycoprotein 2)
- ZRSR2 (zinc finger CCCH-type, RNA binding motif and serine/arginine rich 2)
- ZSCAN12 (zinc finger and SCAN domain containing 12)
- ZSCAN16 (zinc finger and SCAN domain containing 16)
- ZYX (zyxin)
- ZZEF1 (zinc finger ZZ-type and EF-hand domain containing 1)

Down-regulated or lower (98):
- FKBP4 (FKBP prolyl isomerase 4)
- PRCP (prolylcarboxypeptidase)
- PTPRK (protein tyrosine phosphatase receptor type K)
- IGF2R (insulin like growth factor 2 receptor)
- ELMO1 (engulfment and cell motility 1)
- CACNB1 (calcium voltage-gated channel auxiliary subunit beta 1)
- GDI2 (GDP dissociation inhibitor 2)
- CD59 (CD59 molecule (CD59 blood group))
- C11orf71 (chromosome 11 open reading frame 71)
- PTK2B (protein tyrosine kinase 2 beta)
- TMCO1 (transmembrane and coiled-coil domains 1)
- CORO1A (coronin 1A)
- AKAP8 (A-kinase anchoring protein 8)
- ITPR1 (inositol 1,4,5-trisphosphate receptor type 1)
- ATP8B3 (ATPase phospholipid transporting 8B3)
- EPOR (erythropoietin receptor)
- UBE3C (ubiquitin protein ligase E3C)
- SORBS3 (sorbin and SH3 domain containing 3)
- LIPA (lipase A, lysosomal acid type)
- TFDP1 (transcription factor Dp-1)
- FGL2 (fibrinogen like 2)
- HLA-C (major histocompatibility complex, class I, C)
- MAPKAPK2 (MAPK activated protein kinase 2)
- KLHL21 (kelch like family member 21)
- FTCD (formimidoyltransferase cyclodeaminase)
- ARHGAP25 (Rho GTPase activating protein 25)
- DNAL4 (dynein axonemal light chain 4)
- ANXA11 (annexin A11)
- EML3 (EMAP like 3)
- PSIP1 (PC4 and SRSF1 interacting protein 1)
- NNT (nicotinamide nucleotide transhydrogenase)
- EIF4A1 (eukaryotic translation initiation factor 4A1)
- STAT3 (signal transducer and activator of transcription 3)
- ASB1 (ankyrin repeat and SOCS box containing 1)
- FNBP1 (formin binding protein 1)
- KIF5C (kinesin family member 5C)
- PLSCR1 (phospholipid scramblase 1)
- AGK (acylglycerol kinase)
- MELK (maternal embryonic leucine zipper kinase)
- NUS1P3 (NUS1 pseudogene 3)
- CTRL (chymotrypsin like)
- GNG11 (G protein subunit gamma 11)
- FDFT1 (farnesyl-diphosphate farnesyltransferase 1)
- FDPS (farnesyl diphosphate synthase)
- APBA1 (amyloid beta precursor protein binding family A member 1)
- ALDH4A1 (aldehyde dehydrogenase 4 family member A1)
- CCDC59 (coiled-coil domain containing 59)
- RECK (reversion inducing cysteine rich protein with kazal motifs)
- DEGS1 (delta 4-desaturase, sphingolipid 1)
- ILK (integrin linked kinase)
- ATG9A (autophagy related 9A)
- HSPD1 (heat shock protein family D (Hsp60) member 1)
- CYP3A43 (cytochrome P450 family 3 subfamily A member 43)
- GFRA3 (GDNF family receptor alpha 3)
- ANKRD10 (ankyrin repeat domain 10)
- C1orf35 (chromosome 1 open reading frame 35)
- CREBBP (CREB binding lysine acetyltransferase)
- HROB (homologous recombination factor with OB-fold)
- DDX3X (DEAD-box helicase 3 X-linked)
- JADE2 (jade family PHD finger 2)
- RPN1 (ribophorin I)
- CASP3 (caspase 3)
- SH3BP5 (SH3 domain binding protein 5)
- CTF1 (cardiotrophin 1)
- SFN (stratifin)
- BID (BH3 interacting domain death agonist)
- NOSIP (nitric oxide synthase interacting protein)
- CACNG5 (calcium voltage-gated channel auxiliary subunit gamma 5)
- SGCB (sarcoglycan beta)
- RAC2 (Rac family small GTPase 2)
- CHD7 (chromodomain helicase DNA binding protein 7)
- AKAP13 (A-kinase anchoring protein 13)
- SMNDC1 (survival motor neuron domain containing 1)
- ARID5B (AT-rich interaction domain 5B)
- DNAJC4 (DnaJ heat shock protein family (Hsp40) member C4)
- CACNG4 (calcium voltage-gated channel auxiliary subunit gamma 4)
- DDR1 (discoidin domain receptor tyrosine kinase 1)
- ZNF586 (zinc finger protein 586)
- CALM1 (calmodulin 1)
- SLF2 (SMC5/6 complex localization factor 2)
- ATP6V0E2 (ATPase H+ transporting V0 subunit e2)
- CASP6 (caspase 6)
- CCND3 (cyclin D3)
- STAT5B (signal transducer and activator of transcription 5B)
- OXA1L (OXA1L mitochondrial inner membrane insertase)
- ABCA2 (ATP binding cassette subfamily A member 2)
- APOE (apolipoprotein E)
- IGSF9B (immunoglobulin superfamily member 9B)
- JMJD6 (jumonji domain containing 6, arginine demethylase and lysine hydroxylase)
- CEACAM5 (CEA cell adhesion molecule 5)
- DAXX (death domain associated protein)
- PFKL (phosphofructokinase, liver type)
- DYNC2LI1 (dynein cytoplasmic 2 light intermediate chain 1)
- BSPRY (B-box and SPRY domain containing)
- FBXL12 (F-box and leucine rich repeat protein 12)
- ANGPTL2 (angiopoietin like 2)
- DRAM1 (DNA damage regulated autophagy modulator 1)
- PSMD9 (proteasome 26S subunit, non-ATPase 9)

Gene set: CPC014 HA1E 6H-ei-293-10.0
